# PAK3 knockdown 96h A549

Organism: Homo sapiens
Source: Enrichr library L1000 Kinase and GPCR Perturbations
Set type: genes differentially expressed after knockdown, knockout, mutation or overexpression of the named gene
Resource: https://clue.io/

Up-regulated or higher (300):
AAK1, ABCA2, ABO, ACR, ACVR1B, ADRB1, AFDN, AGRP, AKAP9, ALDH1L1, ALX4, ANGPT4, AOC4P, AP3D1, APAF1, APOBR, ARHGAP26, ARSA, ARSD, ATP8B3, AVPR1A, AZGP1P1, B4GALT6, BMP8B, BRSK2,
BTBD7, BTN2A2, BTRC, C3orf36, C5AR2, CACNA1C, CACNA1E, CACNA1G, CADM3, CAPN10, CAPN11, CAPN2, CAT, CCDC57, CCL1, CDK13, CDKL5, CDON, CEP295, CHRM3, CIITA, CLDN11, CMKLR2, CNNM1, CNOT4,
CNOT6, CNTNAP3B, CPLANE2, CTAG2, CTIF, CUBN, CYP7A1, CYSLTR2, DAGLA, DHDDS, DLG3, DLGAP4, DLK2, DNAJC28, DPYSL4, DRD3, DRICH1, EDC3, EDN3, EEA1, EFNA4, ELP6, ELSPBP1, EPM2A, ESS2,
EVI5, FBXL18, FBXO21, FBXW10B, FCGR1A, FETUB, FSCN2, FSHR, FSTL4, FTSJ3, GBX2, GDF15, GHRHR, GLI2, GLMN, GLRA1, GPLD1, GPR137, GPR27, GPR31, GPR32, GPR50, GPR68, GPX5, GRIN2C,
GRM8, GRTP1, GSC2, H3-4, H4C13, H6PD, HCN4, HCRTR1, HDGFL3, HFE, HHIPL2, HOXA3, HS3ST3B1, HTR5A, IFT54, IGHV5-78, IL12RB1, IL22, IL25, IL26, ITGA2, ITGB3, ITSN2, JAK3, JPH3,
JRK, JRKL, KCMF1, KCNH1, KCNJ14, KCNJ9, KHDRBS3, KLF8, KLHL22, KMT2D, LGALS8, LMAN2, LMX1B, LOC100130741, LOC100131298, LOC100507164, LRRN2, LY6G6D, MAGEB3, MAP7D3, MAPK4, MAPK8, MBTD1, MED25, MMP1,
MPIG6B, MRAS, MRPL40, MRPS18A, MTMR14, MTNAP1, MTRF1, MVK, MYH7, MYL9, MYO1C, NAT8B, NCLN, NCS1, NDUFB4, NEUROG2, NEUROG3, NFRKB, NOL7, NPHP1, NR5A1, NR6A1, NXPE4, OAZ1, OR2B6,
OR2J2, OR3A1, P2RX1, P2RX2, P2RY10, P2RY4, PAX5, PCDHB17P, PCNX2, PDE12, PDGFB, PDIA6, PHKG2, PHLPP1, PIGL, PIK3R3, PITPNM3, PLA2G12A, PLA2G2F, PLA2G4A, POU4F3, POU6F2, PPARA, PPIAL4A, PPY,
PRAMEF12, PRDM10, PRDM2, PRKAG2, PSG1, PTPRO, R3HDM1, RAB40A, RASAL2, RASSF4, RBP3, RGS6, RHBDL1, RHPN1-AS1, RNF39, RPL37, RPS3, RPS6, RPS7, RRP12, RS1, RTL10, RXFP3, RXRG, S100A5,
SEPTIN2, SIGLEC8, SIK2, SLC12A4, SLC22A2, SLC2A4, SLFN12, SMAD5-AS1, SNAPC4, SP3P, SPATA31F2P, SRCAP, ST8SIA5, STRN3, SUMO4, TAAR5, TAB1, TACR3, TAF13, TAS2R1, TAS2R9, TBL1Y, TBX1, TBXA2R, TEF,
TESPA1, TEX28, TGFBRAP1, THAP7, THRA, TINAGL1, TLK2, TMEM177, TMEM63A, TMEM8B, TPI1, TPM1, TRIP11, TRMT11, TRMT2A, TSSK1B, TUB, TXNIP, TXNRD1, TXNRD2, UBIAD1, UBR2, UCP1, ULK1, VAC14,
VAV2, VENTXP1, VPS53, WBP2, WFDC8, WIZ, WNT3, WSCD2, XIAP, XYLT1, YY2, ZFP69B, ZMAT5, ZNF221, ZNF224, ZNF345, ZNF407, ZNF549, ZNF614, ZNF623, ZNF7, ZNF749, ZNF768, ZNF79, ZPR1P1

Down-regulated or lower (300):
AACS, ABCG4, ABCG5, ACADS, ACAP1, ACOT8, ACOT9, ADRA1A, AFP, AGMAT, AKAP7, AKR1B1, AKR7A2, ALG8, ALOX12B, AMPD3, ANAPC1, ANGEL1, ANKMY1, ANXA4, AP2S1, APPBP2, APPL2, ARFRP1, ARHGEF11,
ASF1B, ATP5F1B, ATP9B, ATXN7, BASP1, BCL9, BHLHE40, BIN3, BIRC5, BLMH, BMPR1A, BNIP1, BOLA1, BSN, BTN1A1, C10orf88, C11ORF48, C1D, C2CD5, C5orf15, C6orf47, CATSPERZ, CCDC25, CCNJ, CDC20,
CDC23, CDC25B, CDC42EP2, CDH19, CDK16, CDK17, CDK2AP2, CENPO, CFHR2, CIAPIN1, CNTN2, COPS5, COPS6, CORO7, COX8A, CPS1-IT1, CPSF6, CTNS, CUTC, CYLC1, CYP3A7, DARS2, DCPS, DCTN2, DDX39A,
DGUOK, DNM2, DNPH1, DOK2, DPAGT1, DPY19L4, DRG1, DYNC1LI1, EAF2, EGOT, EMSY, ENOPH1, EPHX3, ERAP1, ERCC2, EXD2, EXO1, FAM110D, FAM111A, FAM216A, FANCC, FAT4, FBXL15, FGA, FGB,
FLJ13224, FRG1, GAB2, GCH1, GDF5, GJB1, GNAO1, GPR35, GPRC5B, GRAMD1C, HMG20A, HNRNPUL2, HPRT1, HSD3B1, HSPG2, HTR1D, IFT122, INTS7, IQGAP2, ITGB5, ITPKB, JADE3, JPT2, KATNA1, KBTBD2,
KCNC2, KCNQ4, KIF15, KIFC3, KIR2DS5, KLHL3, KPNA2, KRABD4, LANCL2, LCMT1, LGALS9, LIG3, LOC100507284, LRRC20, LSM1, LSM4, LYZL6, MAGEH1, MAP3K9, MBTPS2, METTL2B, MGMT, MID1, MIOS, MKS1,
MLH1, MRPL12, MRPL23, MRPS30, MRPS31, MTHFSD, MTMR6, MTMR9, MTNR1B, MTO1, MTPAP, MYH15, NDE1, NIPSNAP1, NKX6-1, NOS3, NPFFR1, NSL1, NT5M, NUP93, OGG1, OR7C2, PAFAH1B3, PAK1, PAK6,
PANK4, PAPOLA, PAPSS2, PARD3, PARP1, PCDHA3, PCF11, PCIF1, PDCD2, PDLIM2, PDSS1, PEPD, PGK2, PIK3C2G, PLIN2, PLK4, PLSCR1, PMVK, POLD4, POLDIP3, POMT1, PPFIA3, PPIB, PPP1CC, PPP3CB,
PPP6R1, PRAF2, PRDM16, PRELID3A, PREX2, PRNP, PRPS1L1, PRRC2A, PSME3IP1, PUDP, PURG, PWP1, PXMP2, PYCR1, PYGL, PZP, QSER1, R3HCC1, RAB28, RAD9A, RASSF7, RASSF8, RBM10, RBM12, RBM14,
RCOR3, REST, RETREG2, RND1, RPGR, RPLP0, RPS29, S100A4, SAFB, SCGB2A1, SDHB, SECISBP2, SEPHS1, SETD1A, SIGIRR, SLC25A20, SLC25A40, SLC2A11, SLC35D2, SLC38A4, SLC39A6, SLC6A6, SLC9A5, SLCO5A1, SNRPA1,
SNX27, SNX6, SOCS3, SOX30, SPCS1, SPEF1, SPINT2, SPP2, SPRY4, SRR, STXBP6, SURF1, SUZ12, TACC2, TCTN3, TECPR2, TEX261, TEX264, THAP11, TIAL1, TIMM9, TJP3, TMEM186, TMEM39A, TMEM97,
TNFRSF10D, TNPO2, TOM1, TP53TG5, TRAF2, TRAF3, TRAIP, TRAPPC12, TSPAN9, UBR7, UTS2, VPS35L, VPS52, VRK3, WDR59, XRCC1, ZBP1, ZCWPW1, ZFTRAF1, ZMYM3, ZNF239, ZNF3, ZNF646, ZNF76, ZSWIM8
